Gene list: LJP005 A549 24H-radicicol-1.11
Species: Homo sapiens
Database: Enrichr library LINCS L1000 Chem Pert
Set type: genes differentially expressed after treatment with a drug or compound
Resource: https://clue.io/

Up-regulated or higher (64):
- ACKR3 (atypical chemokine receptor 3)
- AK2 (adenylate kinase 2)
- AKR1C2 (aldo-keto reductase family 1 member C2)
- ANOS1 (anosmin 1)
- ASTN2 (astrotactin 2)
- BCL3 (BCL3 transcription coactivator)
- CCL20 (C-C motif chemokine ligand 20)
- CD36 (CD36 molecule (CD36 blood group))
- CDH1 (cadherin 1)
- CLU (clusterin)
- CRYAB (crystallin alpha B)
- CYBRD1 (cytochrome b reductase 1)
- CYP4B1 (cytochrome P450 family 4 subfamily B member 1)
- DAPK1 (death associated protein kinase 1)
- DPYSL3 (dihydropyrimidinase like 3)
- EFNA1 (ephrin A1)
- EGFR (epidermal growth factor receptor)
- ESRP1 (epithelial splicing regulatory protein 1)
- FABP6 (fatty acid binding protein 6)
- FBLN1 (fibulin 1)
- FBXO11 (F-box protein 11)
- FTH1 (ferritin heavy chain 1)
- GADD45B (growth arrest and DNA damage inducible beta)
- GALNT12 (polypeptide N-acetylgalactosaminyltransferase 12)
- GSTM3 (glutathione S-transferase mu 3)
- H2BC21 (H2B clustered histone 21)
- HLA-DRA (major histocompatibility complex, class II, DR alpha)
- HMOX1 (heme oxygenase 1)
- HOXA5 (homeobox A5)
- HSPB8 (heat shock protein family B (small) member 8)
- HSPD1 (heat shock protein family D (Hsp60) member 1)
- IDO1 (indoleamine 2,3-dioxygenase 1)
- IL6ST (interleukin 6 cytokine family signal transducer)
- INSM1 (INSM transcriptional repressor 1)
- IRF6 (interferon regulatory factor 6)
- KAZN (kazrin, periplakin interacting protein)
- KIF5C (kinesin family member 5C)
- LAMP3 (lysosome associated membrane protein 3)
- MAOA (monoamine oxidase A)
- MATN2 (matrilin 2)
- MFAP5 (microfibril associated protein 5)
- MS4A6A (membrane spanning 4-domains A6A)
- MX2 (MX dynamin like GTPase 2)
- NEDD4L (NEDD4 like E3 ubiquitin protein ligase)
- NEFH (neurofilament heavy chain)
- NPR3 (natriuretic peptide receptor 3)
- P3H2 (prolyl 3-hydroxylase 2)
- P4HA2 (prolyl 4-hydroxylase subunit alpha 2)
- PDZK1 (PDZ domain containing 1)
- PIR (pirin)
- PRNP (prion protein (Kanno blood group))
- PSMB8 (proteasome 20S subunit beta 8)
- RAB2A (RAB2A, member RAS oncogene family)
- RBKS (ribokinase)
- SELENOP (selenoprotein P)
- SNHG32 (small nucleolar RNA host gene 32)
- SPP1 (secreted phosphoprotein 1)
- SPR (sepiapterin reductase)
- SRPX (sushi repeat containing protein X-linked)
- TCIM (transcriptional and immune response regulator)
- TICAM1 (TIR domain containing adaptor molecule 1)
- TNNC1 (troponin C1, slow skeletal and cardiac type)
- TRIM22 (tripartite motif containing 22)
- VWF (von Willebrand factor)

Down-regulated or lower (58):
- AMDHD2 (amidohydrolase domain containing 2)
- ASPM (assembly factor for spindle microtubules)
- CAPN2 (calpain 2)
- CCDC86 (coiled-coil domain containing 86)
- CCNF (cyclin F)
- CDK14 (cyclin dependent kinase 14)
- CEACAM5 (CEA cell adhesion molecule 5)
- CEACAM6 (CEA cell adhesion molecule 6)
- CENPU (centromere protein U)
- CHI3L1 (chitinase 3 like 1)
- CHST2 (carbohydrate sulfotransferase 2)
- COL10A1 (collagen type X alpha 1 chain)
- CRIP2 (cysteine rich protein 2)
- CRISP3 (cysteine rich secretory protein 3)
- DDX10 (DEAD-box helicase 10)
- DHRS2 (dehydrogenase/reductase 2)
- DUSP6 (dual specificity phosphatase 6)
- ELANE (elastase, neutrophil expressed)
- ENC1 (ectodermal-neural cortex 1)
- EPHA2 (EPH receptor A2)
- ETV1 (ETS variant transcription factor 1)
- FOSL1 (FOS like 1, AP-1 transcription factor subunit)
- G0S2 (G0/G1 switch 2)
- GGH (gamma-glutamyl hydrolase)
- GNG11 (G protein subunit gamma 11)
- GPER1 (G protein-coupled estrogen receptor 1)
- GREM1 (gremlin 1, DAN family BMP antagonist)
- H1-0 (H1.0 linker histone)
- IER3 (immediate early response 3)
- IGFBP2 (insulin like growth factor binding protein 2)
- IGFBP5 (insulin like growth factor binding protein 5)
- INHBA (inhibin subunit beta A)
- ITM2A (integral membrane protein 2A)
- KIF14 (kinesin family member 14)
- KLF6 (KLF transcription factor 6)
- KRAS (KRas proto-oncogene, GTPase)
- MAGEA3 (MAGE family member A3)
- MAL (mal, T cell differentiation protein (MAL blood group))
- MCUB (mitochondrial calcium uniporter dominant negative subunit beta)
- NOX4 (NADPH oxidase 4)
- NT5E (5'-nucleotidase ecto)
- NUSAP1 (nucleolar and spindle associated protein 1)
- PCDH9 (protocadherin 9)
- PDE4B (phosphodiesterase 4B)
- PPP1R16B (protein phosphatase 1 regulatory subunit 16B)
- PRKCA (protein kinase C alpha)
- PTGS2 (prostaglandin-endoperoxide synthase 2)
- RGS4 (regulator of G protein signaling 4)
- RRM2 (ribonucleotide reductase regulatory subunit M2)
- S100P (S100 calcium binding protein P)
- SPRY2 (sprouty RTK signaling antagonist 2)
- STMN1 (stathmin 1)
- SULF1 (sulfatase 1)
- TCF4 (transcription factor 4)
- THBS2 (thrombospondin 2)
- UCHL1 (ubiquitin C-terminal hydrolase L1)
- VPS37B (VPS37B subunit of ESCRT-I)
- WSB2 (WD repeat and SOCS box containing 2)
